K562 ALTRETAMINE 10NM 24H
Homo sapiens, Enrichr library Sciplex Drug Perturbation Signatures 2025

Set type: genes differentially expressed after treatment with a drug or compound
Resource: https://jaspar.elixir.no/

Up-regulated or higher (500):
TUBA1C, WT1, PDE3B, ELAPOR2, WASL, SLC23A1, UBE2Q2, ERBB3, SF3B2, PRKRIP1, ARHGEF12, WRN, PARD6B, TEX2, TNIK, DHCR7, GMPR, PRKACB, MAP4K3, CHFR, VPS13B, PMEPA1, BID, EIF3E, GLYR1,
THUMPD2, CEP170, CASS4, USP8, RTL10, PPID, CLTC, ZNF277, SNX6, AHI1, HLCS, NCOA2, BAZ1A, TBC1D5, GOLM2, CUL1, NSUN6, NAP1L4, ARMC8, RABGGTB, GOLGA4, SLC5A3, RIPK1, EAPP, HADHA,
UBE2B, LRCH3, NOSTRIN, KHDC1, CDKL1, FGD6, JMJD1C, TRIR, ANKIB1, ELOF1, ZBTB35, MAP3K14, LRBA, SERPINB9, ASAP1, NECTIN2, ANK3, ZNF586, CPSF1, WAC, SELENOI, OSBPL8, POLK, SFSWAP, YES1,
GFPT1, SYTL2, TCF7L2, ZER1, LUC7L, ZEB2, RNF38, PPP1R12B, BICRAL, SMG6, R3HDM2, NT5DC3, FBXO11, CDK5RAP1, ST8SIA6, SLIT2, RRM1, ABL1, RYBP, RPRD2, SCAF8, ANKS6, TNRC6B, ZRANB3, PROS1,
CD46, DPF3, PDLIM5, AIG1, CNOT1, CR1L, PDS5A, ARPC3, NUP153, DCP1A, SNX29, ARID2, FAM120A, KHDC4, ZCCHC7, TNRC6A, RHPN2, P4HA1, SERP1, SSH2, CSNK1G2, FNBP1, PMM2, MRPS10, SIMC1,
SLC7A5, NSMCE2, ADAMTSL4, ADH5, SPAG9, H2AZ2, RNFT2, ASH1L, KCTD9, NCOA3, PEX14, OPA3, AFF4, TTBK2, TPX2, HERC4, RNF24, ARHGAP1, IGF1R, LSM14A, MIA3, BIRC6, USP4, SUGP2, RBMX,
OSBPL9, EIF2AK1, RPS6KC1, LARP4B, NOL4L, ARHGAP11B, KCNMB3, DCBLD2, ZMIZ1, UHRF2, BTNL9, PIP5K1A, VMP1, DLGAP3, GATA3, GMDS, LAMB1, RABEP1, MYO9B, MECP2, PUM3, MYO1F, CHD1, NPLOC4, GALNT2,
RALGAPB, VPS41, UVRAG, SF3B3, CDH12, WDR59, ACER3, ADAM10, SIRT7, SERGEF, MBOAT2, SLC38A6, GLG1, PHACTR4, TPT1, SART3, KHDRBS1, PDE11A, MTHFR, ABL2, PRKCA, MASTL, STXBP5, KIF13B, BBS9,
ADD2, SMURF2, ZSWIM6, MORC3, GNB1, SLC7A1, CPED1, URB1, SATB2, ASAH1, GMEB1, FARS2, SLC12A2, MAPK1, CPSF3, ANAPC16, PUM1, RHBDD3, SPAST, PIK3CB, MBTD1, ACVR1, ASCC1, UBR2, TGFB1,
NBAS, CLASP1, HYCC1, NETO2, CTCF, POC5, IL1R1, LRIF1, UBA6, BABAM2, PPARD, SSBP2, RERE, LAPTM5, NR6A1, SBNO1, MEIS2, NPAT, VWDE, IARS1, TTL, TOP1, UCHL5, TFF1, MAP3K7,
RPL37, RPRD1A, GTF2I, LONRF2, STX8, BCAS3, PCSK6, RHOBTB3, DECR1, MAST2, SAE1, RB1CC1, CFAP161, LPIN2, PSMD7, FRS2, F2R, CDK17, KATNIP, NRDC, EPB41, ABO, BLTP2, RAB3GAP1, BPTF,
PARD3B, KIAA1958, EIF3B, RBM5, CNOT2, RNF4, NBPF12, NFATC2IP, WNT5B, MSH3, ATP11B, DYNC1LI2, NLK, ZFHX3, RAD9A, LONP2, DNAJB14, ADAMTS14, SIN3A, FNBP4, CKAP5, LSM2, CMBL, UBR3, ASPM,
BUB1B, SNTB2, SGF29, PGPEP1, CSDE1, USP15, SPATS2L, MACROD1, RTN3, IST1, PDE7A, RBM23, ADGRB3, PCM1, MECR, RAB1A, RNF115, PHIP, ZC3HAV1, CTBP2, EXOC6, PCCA, CHCHD6, DOCK8, ADGRE5,
THOC2, E2F3, SLC35E3, ZBTB44, PGGT1B, CHORDC1, MICAL3, ELP4, SMARCA4, PIP5K1B, TFRC, AVL9, YTHDF2, MICU1, SOX6, H2BC15, KAT6B, UQCRC2, SERPINA2, SLC44A5, MARCHF3, OSBPL3, RPL31, FAM78A, ANAPC1,
MAPKAPK2, ILRUN, ZNF800, DCAKD, CNST, PRCC, ARB2A, CCDC125, NFATC3, ERBIN, CEP95, BLTP3A, SHLD1, ARRB1, IMMP2L, RAP1B, HMBOX1, RSRP1, MYO1D, UBE3C, CDK19, PLOD3, SORT1, ABCA3, ZFP64,
MLLT10, RPS6KA3, KRR1, CEP104, KRT18, CFH, TBP, CMC4, BAG2, LCMT1, MLXIP, DYRK1A, HECTD1, PCED1B, SCMH1, LONP1, ZFYVE28, STRIP2, DLG5, CPSF4, GALK2, KCNQ5, SSU72, LYN, KDM6A,
EPC1, STAU1, AP1S2, USP45, SFMBT2, RAB12, DCAF6, SLC22A23, DIDO1, CELF1, CLDN15, SMARCC1, DMD, PHF21A, PLEKHB2, HSPD1, SP3, TTF1, PRPF40B, HEATR5B, CLINT1, DHDDS, NDUFAF2, HIBADH, EIF4G3,
ASAP2, LMBRD1, TBC1D14, IGF1, ADNP, SPRED2, SMYD3, GSK3B, SLC25A37, SUPT6H, SLMAP, TBC1D23, SLC25A25, LARP1, MBNL1, ADGRV1, DENND1A, PTPN1, SORCS1, LRSAM1, DENND1B, MRPS27, SMCHD1, KDM5B, NUMB,
SPATS2, EHMT1, DNAJC6, IGF2BP3, PTGES3, EMSY, FUBP3, TOP6BL, RAB27A, DOCK9, RALA, KIF13A, RPL4, SEPTIN6, ATF6, ANTXR2, CLNS1A, RILPL1, UBE2K, DCTN4, CAPZA1, ANO6, XPR1, PSMD14, TTC27,
CHD9, HP1BP3, DYNC2I1, ARHGEF2, ESYT2, SNX9, MRPL41, NCOA4, RTF1, KDM1B, DPY19L1, SMU1, COX8A, PTTG1IP, SULF2, USP34, ARID3A, SCLT1, DMXL1, BMP2K, UPF2, PRKD2, GSTCD, ZMYM4, GABRG3

Down-regulated or lower (500):
AAK1, ABCB8, ABCC4, ACLY, ACSM3, ACSS2, ACTR2, ADIPOR2, AFG3L2, AGFG1, AGO3, AHCTF1, AHNAK, AK1, AKAP11, AKAP8, AKAP8L, AKIRIN1, AMOTL1, ANKRD11, ANO10, ANP32B, AOPEP, AP1G1, AP3B1,
APOO, ARFGEF1, ARHGAP21, ARID1A, ARL15, ARL6IP6, ASCC3, ATAD5, ATP1B3, ATP2B1, ATP5F1B, ATRX, ATXN10, ATXN7L1, B2M, BCAP29, BMPR1A, BOD1L1, BRAF, BRCA1, BSG, CABIN1, CALN1, CALR, CALU,
CANX, CAPRIN1, CARS2, CCAR1, CCDC12, CCDC138, CCDC32, CCDC88A, CCNI, CD81, CDC123, CDC42BPA, CDCP1, CDK12, CDK7, CDKAL1, CELF2, CENPE, CENPF, CEP135, CEP192, CHCHD3, CHD7, CLASP2, CLIC1,
CLIC4, CMTM4, CNNM2, COA1, COG5, COMT, COX6A1, CPEB4, CPSF2, CREB5, CRKL, CSMD1, CTNNA1, CTNNB1, CTSD, CTSH, DCHS2, DDI2, DDX1, DDX17, DGCR2, DHX29, DNAH14, DNAJC2, DNAJC7,
DNAJC9, DNASE1, DNMT3B, DPP8, DSG2, DYNC1H1, ECPAS, EDARADD, EEA1, EGLN1, EHMT2, EIF2B3, EIF2S3, EIF4B, EIF4G1, EIF5B, EIPR1, ELL2, ELOVL5, ELOVL6, EML4, ENO1, EPRS1, ERC2, ERCC8,
ERI3, ERMAP, ETNK1, ETV6, EXOC4, EZH2, FAM168A, FAM193A, FAM222B, FBXL13, FBXL5, FBXO17, FBXO5, FBXW7, FGF13, FGGY, FHIT, FLNA, GALNT1, GALNTL6, GANAB, GAPDH, GART, GBE1, GCN1,
GFOD2, GLB1, GLMN, GLO1, GLUL, GNL3, GPHRA, GSPT1, GSTK1, GSTP1, H2AC6, HACD3, HBG1, HCFC1, HDAC7, HDAC8, HEATR1, HIP1, HIVEP1, HMGA1, HMGCS1, HMGN1, HNRNPD, HNRNPF, HNRNPR,
HSP90AA1, HSP90AB1, HSP90B1, HSPA5, IARS2, IBTK, ICA1, IFT88, IGF2BP2, IGF2R, IL6ST, ILF3, IMMT, INVS, IPO8, IPO9, IQCB1, IQGAP1, ITGB1, ITPRIP, JAK2, JARID2, JPT1, KANSL1, KCTD20,
KDELR1, KDM1A, KDM4B, KDM5A, KIF18B, KIF1B, KIF21A, KIF2A, KIF2C, KLHL8, KMT2E, KNL1, KPNB1, KRT8, KTN1, LAMTOR1, LARS1, LDLR, LIMS1, LMNA, LOC112694756, LPIN1, LRRFIP1, MACF1, MAGT1,
MAML2, MAP1B, MAP2K7, MAP4K4, MAPKAP1, MBD4, MCAM, MCM4, MCU, MDM2, MDN1, MED13, MED13L, MEF2C, METTL2B, METTL8, MKLN1, MND1, MOB1B, MROH1, MRPL13, MSI2, MTCL2, MYCBP2, MYO3B,
NAA15, NAA25, NAP1L1, NCALD, NCAPD2, NCAPG2, NCOR1, NDUFS1, NEDD4, NEDD4L, NFYC, NIBAN1, NIPBL, NLRP1, NOSIP, NPM1, NPR2, NTAQ1, NUCB1, NUDC, NUP214, ORC3, OSBPL6, PABPC1, PAFAH1B2,
PAN3, PARK7, PARPBP, PCSK7, PDCD6IP, PDIA3, PDIA4, PDXDC1, PHACTR2, PHF14, PHGDH, PHKB, PHLPP1, PITPNA, PKP4, PLCB1, PLIN4, PLOD1, POLA1, POLA2, POLR1B, POM121, PPFIA1, PPIB, PPM1G,
PPP1R12A, PPP2R2A, PPP2R5C, PPP6R2, PRDX5, PRKAA1, PRKCB, PRKCSH, PRMT3, PRMT5, PROC, PRRC2B, PRRC2C, PSMA1, PSMD5, PSME3IP1, PTGER3, PTGES2, PTPN12, PTPN7, PTPRB, RAB33B, RABGAP1L, RACK1, RAD51B,
RBBP4, RBBP6, RBL1, RBM14-RBM4, RBM15, RBM3, RBM39, RCC1, RESF1, REV3L, RFX2, RFX7, RHOT1, RICTOR, RNF149, RNF169, RNF216, ROCK2, RORA, RPAP2, RPL12, RPL15, RPL18, RPL19, RPL3,
RPL32, RPL34, RPL37A, RPL7A, RPL8, RPLP0, RPLP1, RPLP2, RPN2, RPRD1B, RPS11, RPS15, RPS16, RPS18, RPS2, RPS4X, RPS5, RPSA, RRP15, RTN4, SAMD4A, SCAI, SCAND3, SCAP, SCD,
SCFD1, SCFD2, SEC24B, SERBP1, SESN2, SET, SF3A3, SFPQ, SFXN5, SIL1, SKIC3, SLC20A2, SLC25A2, SLC25A21, SLC31A1, SLC35D4, SLC39A11, SLF2, SLTM, SMAD2, SMC3, SMG1, SMIM44, SND1, SNX3,
SON, SP100, SPIDR, SPRED1, SPTBN1, SRPK1, SRRM2, SRSF4, SSBP3, SSR3, STAT5A, STON2, SUCLG2, SUMF1, SUMF2, SYCP2, SYNJ2, TAC4, TACC1, TAF4B, TAOK3, TBC1D22A, TBL1X, TBL1XR1, TCERG1,
TDRD3, TENM1, TEX15, TFG, TIMELESS, TIMP1, TJP1, TLK1, TMBIM6, TMEM131L, TNFAIP8, TNPO2, TOMM20, TOP2A, TOX4, TPI1, TRIM24, TRIM28, TRIM56, TRIM66, TSPAN14, TTC7B, TTI1, TUBB, TUG1,
TUSC3, TXLNA, TXLNG, UBAP2, UBB, UBE2D3, UBE2E3, UBE2J2, UBL4A, UBR4, UBR5, UBXN4, UNC13D, UQCRH, USP24, USP37, USP48, VAC14, VIM, VPS51, VRK1, WASF2, WDR26, WDR43, WDR48,
WDR7, WTAP, XRCC4, XRCC5, XRRA1, ZBTB38, ZC3H4, ZDHHC14, ZDHHC9, ZFAND3, ZFC3H1, ZKSCAN1, ZMYND8, ZNF106, ZNF121, ZNF124, ZNF280B, ZNF33A, ZNF41, ZNF496, ZNF609, ZNF621, ZNF644, ZSCAN5A, ZZEF1
